Silenced gene: CHPT1
Species: Homo sapiens
Database: CM4AI KOLF21J CRISPRi Gene Perturbation Atlas, Harmonizome

Up-regulated genes (193):
ABCA6, ABHD14A, ACE2, ACER1, ACKR2, ADAM2, ADGRA1, ADGRG1, AGAP2, AGMAT, AMBN, AMD1, ANKRD61, APH1B, ARHGAP20, ARMH2, ATP5F1D, AUP1, BEST3, BHLHE40, BMAL2, BPIFB1, BPNT1, C1orf35, C20orf204,
CCNK, CD34, CD47, CDC20B, CDK11B, CDK14, CEACAM21, CEP76, CLEC4G, CLEC7A, CLRN2, COL20A1, CPA2, CST1, CTRB1, CTXND2, CYSTM1, DCUN1D1, DDT, DDX43, DEFB109B, DEFB131B, DEFB134, DHX40, DQX1,
DRC9, DUSP8, ENPP6, ENTPD2, EPCIP, EREG, ERVFRD-1, FAM177B, FAM76A, FAM9B, FGF17, FRK, GBP6, GGTA1, GJA10, GJC2, GPX5, GRIN3B, H2BC1, H2BK1, H2BW2, HBZ, HEATR9, HJV, HRH4,
IFIT1B, IGF2, IMPG1, IMPG2, IRAG2, ITIH6, IZUMO4, JHY, KASH5, KAT2B, KAT7, KCNA1, KCNK3, KHDC3L, KIAA1755, KICS2, KLF1, KLHL35, LAMP3, LDHC, LRRC36, LRRC56, LRRIQ4, LRRN4CL, LY6G6D,
MAB21L3, MAG, MAGED4, MDP1, MED18, MLLT1, MMP9, MOGAT3, MPZL1, MYL10, MYOCOS, MYOM2, MZB1, NDP, NEURL4, NKX2-4, NLRP6, NME8, NMI, NTNG1, NUTM2A, NYX, OC90, OR10AG1, OR14A2,
OR52N2, OTUD7A, PAGE2, PAGE4, PCDHB11, PCDHB13, PENK, PET100, PGC, PILRA, PLA1A, PRB4, PRKAG1, PRODH2, PRSS57, PTGER1, PTPN22, RAD51AP2, RCVRN, RGSL1, RHPN1, RNF224, RRAS, SAP30L, SEC23A,
SEC61A2, SERPINB10, SERPINB11, SERPINB5, SIM2, SIX2, SLC22A7, SLC22A8, SLC35G5, SLC6A20, SMIM31, SPDYE4, SPRN, SRD5A2, STING1, TAF9B, TAS1R1, TBX18, TDRD9, TLR6, TMEM127, TMEM225B, TMPRSS11B, TNIP3, TNMD,
TPSB2, TRPC3, TRPT1, TSPAN16, TUFT1, TUT4, UNC45B, WDR38, WNT3A, WT1, XKR3, ZAR1, ZAR1L, ZBTB46, ZIC4, ZMYND15, ZNF169, ZNF441
